Organism: Homo sapiens
Source: Enrichr library Sciplex Drug Perturbation Signatures 2025
Set type: genes differentially expressed after treatment with a drug or compound
Resource: https://jaspar.elixir.no/

Up-regulated or higher (498):
CEP192, MRTFA, HDAC1, DMXL1, PRCC, BST2, RAPGEF2, TFDP2, SRPK1, DHX16, PDSS1, LRCH3, SEPTIN9, FNDC3B, CLCN6, PIP5K1B, DYNC1I2, BLVRB, ACVR1, MTR, PDLIM5, RPS9, EPC1, ODF2, OGDH,
TNNT1, NIPBL, SPICE1, LRRC8B, KDELR1, ASXL1, MSH3, XPO1, MRPS34, SSBP3, ESYT2, DNAJC1, PDIA6, GDA, ACIN1, CNOT4, NACC2, ZMYND8, MYO1F, E2F3, RIPK2, SDHA, DAG1, CEP85L, CDH12,
HBG2, RNF38, SNRPB, CCNY, NRF1, CHAF1A, WAC, CDK17, GPR158, KMT2C, BOLA3, ARPC3, TMEM164, EYA3, ARHGAP21, MKLN1, PRKN, FOSL1, RPL32, CRK, DCAF1, ZYG11A, PICALM, SCARB2, GRIPAP1,
ASAP1, WDR26, UBE2D2, NECTIN2, PLAGL1, RDX, AP3M1, RRAD, NUP153, TMSB10, RPP30, ZNF431, TAC4, MBNL2, SLTM, HACD3, AIG1, RNF138, FRYL, PFN1, RPS27, EP300, CALR, PFKFB4, GNAI3,
ABL1, PPIG, RPL23A, ANKRD13D, SORCS1, EDEM3, NAV1, SLC44A5, FAF2, RIOK3, CHPT1, PANK2, STIL, TYW1B, POM121C, BTBD7, HPCAL1, ATP11B, PTPN4, H4C3, RPL14, IBTK, ACLY, RBM6, ATRN,
THRAP3, CALM2, TOPBP1, UBE2M, ATP5F1A, ANKRD17, EMC10, MACROD2, RSF1, BZW2, PDPK1, IARS1, ABCC1, AK1, SSH2, NRAS, RPLP1, HBA2, WNK1, EIF3M, FUCA2, RAB3GAP1, FUT8, CCDC134, SUSD1,
FARS2, MYH9, CAMTA1, G3BP2, RBM4, CTSD, DCAF6, GABRG3, ARRB1, CD320, EPB41, TRIM37, PLEKHA5, LDHA, DNM2, FAM135A, PPP1R12C, DESI2, TRPC4AP, FNBP4, RPS6KC1, SLC7A5, PPARD, METAP1, ST6GAL1,
RPS28, TET2, TAOK3, RAD18, KCMF1, INVS, RNF111, MMP12, CNOT6, DDX50, ATG2A, USP9X, CHD4, PRC1, PRDX5, KMT2D, DCUN1D4, ACTR3B, DMD, RAP1B, NEK1, WDR33, CAPZA1, WDR4, POC1B,
SFTPA2, BBX, SLC33A1, GOLGA1, UBR5, OLA1, PEX14, HNRNPM, DYM, LAMP2, CORO1B, APRT, LNX1, CATSPERB, CNST, UQCRH, BABAM2, BRIP1, POFUT1, GOLGA2, DYNC1H1, STAU1, SAMD4B, TNIK, RFX7,
SLC30A7, RHOH, IFT88, TOR1AIP1, DGCR8, KANSL1, NIPAL3, USP54, IMMP2L, IQCK, SCAI, SPATS2, FOXO3, SF3B2, FTH1, CPEB1, ZFYVE27, USP6NL, HDAC3, ZNF846, EEA1, SPRED1, RTN3, PITPNA, MACF1,
YY1AP1, MLXIP, PIR, TRAPPC8, HIP1, UBAP1, ANAPC5, UBR1, BRD10, GNPDA1, HSP90AA1, SUPT16H, SCG3, AFF1, MELK, AMFR, NKTR, MACROD1, ANKRD12, FBXL4, RNF213, ARID3A, BRINP3, ZNF440, TRAPPC9,
DENND1A, UQCRC2, HERC4, CTCF, FBXO9, GABPB1, SEPTIN7, CLIP2, CERS2, DPP9, XPR1, MAGI3, RPL37A, HMGN3, MEF2A, RAB27A, HSDL2, BAZ2A, COPS4, ESRRA, CNTRL, CYTH3, CCDC88A, PRDM2, ARHGAP15,
PRRC2B, CTBP2, SNX29, PRIM2, FAM193A, TRAPPC13, DAAM1, PRKCB, TFF1, HECTD1, PHIP, NUP88, LSM1, ELP4, LIMA1, ATXN2L, KDM2A, HOXB4, CALN1, STX3, ATL2, SLC39A3, ACTN4, SETX, CD2AP,
TCN1, RBM15, MAN2C1, PCDHB16, TFG, UBXN7, DYRK1A, NFATC2IP, RPL5, LNPEP, ASCC3, PAIP2, NAP1L4, TRIT1, CSNK1G2, PPP1R10, RLF, MARCHF8, DCAF7, PRKRA, ATG12, NBEAL1, HSPA4, MAP3K5, MBD5,
DENND4C, SMG6, YES1, GPBP1L1, FOXK1, ENO1, GSE1, KCTD13, DENND5B, PPM1G, MBNL1, SRFBP1, THOC2, ELF2, NONO, DHCR7, GATAD1, PHGDH, CILP, SASH1, KIAA1328, STAG2, PKM, CSNK1G1, SSX2IP,
VMP1, PDXDC1, EXOC6B, PEX6, CPPED1, CAMKMT, SEC24C, RSBN1L, FLNB, PMEPA1, DIAPH3, CCDC142, MARK4, CEP162, ELAPOR2, ARPC2, CMIP, NALF1, SIPA1L1, FAM222B, COX6C, FAM13A, RALA, IGF2BP3, ERCC6L2,
PCNP, GTF2I, TMOD1, RABGAP1L, MSI2, RPS3, DGKH, ZNF394, RERE, SPAG9, IFRD1, DHX15, PLOD1, PTGES3, TM9SF3, CCND3, RHAG, HMBOX1, SSBP4, UTRN, BSDC1, PHF12, ZFYVE16, PAPOLA, NUP205,
TRAK1, BIRC6, FCGR2A, ARID4B, TAX1BP1, GMPR, ZUP1, FBXL20, ATAD2, LMTK2, N4BP1, POLK, PPM1E, TMCO1, PGAP2, MYH10, THSD4, RAI14, RNF10, SYNGAP1, GRAP2, ARL8B, GTF2IRD1, MPZL1, RSRC1,
NF1, ITGAV, STRN3, FKBP14, MINDY2, MTDH, RPL11, HSF1, FERMT3, SORT1, LUC7L3, RNFT2, PEAK1, SMG5, MORC3, PRKDC, BAZ2B, PI4KA, CCDC18, PDE8A, MAPK1, GNGT1, PPP6R2, PSMA5, ARID1B,
LAPTM4B, VCL, CEP104, GLS2, BSG, RABEP1, UBE2N, DOK3, AP2A2, CWC22, STAM, CFLAR, PIBF1, UBXN4, EIF3I, CCDC91, ZC3H7A, ARHGEF3, SYCP2, TRIM33, GSPT1, WDR37, GOLM2

Down-regulated or lower (499):
AARS1, AATF, ABCA3, ABCC4, ABCE1, ABL2, ACACA, ACADM, ACBD6, ACO2, ACTG1, ACTR3, ACYP2, ADAMTS14, ADIPOR2, ADNP, AGL, AGO3, AGPAT4, AGPS, AHDC1, AKAP9, ALDH1A2, ANK3, ANKIB1,
ANKRD11, ANKRD28, ANO10, ANXA1, AP2B1, ARFGEF1, ARHGAP11A, ARHGAP12, ARHGAP18, ARHGAP25, ARHGAP6, ARHGDIA, ARHGEF7, ARID2, ARL15, ARL6IP6, ASPM, ATAD2B, ATAD5, ATG10, ATP11A, ATP5F1D, ATP9B, ATXN2, B4GALT1,
BACH2, BAG6, BAZ1A, BCAT1, BCL2L1, BLTP3A, BMP2K, BPTF, BRAF, BRCA1, BRD4, BRWD1, BTBD9, BUB1, CADM2, CALU, CANX, CAPZA2, CARS1, CATSPER2, CBFA2T2, CBFA2T3, CCDC57, CCT7, CDC14A,
CDIN1, CDK13, CENPF, CENPP, CEP295, CERS6, CFAP161, CHD1, CHKA, CKAP5, CMC1, CNKSR3, COASY, COG5, COMMD1, COP1, COPA, COPB1, COX7C, CPED1, CRADD, CUL1, CUL3, DBF4B, DCAKD,
DDX10, DENND5A, DHDDS, DHX9, DIAPH1, DLG1, DNAAF9, DNAJA3, DNAJC10, DNAJC11, DNAJC9, DNMT1, DOCK8, DPP8, DSG2, DTL, ECE1, EEF1B2, EEF2, EEIG2, EHMT1, EIF1, EIF2AK1, EIF2B3, EIF2S3,
EIF4G2, ELOVL5, ENOSF1, ENPP3, EPRS1, ERC2, ERO1A, ETFA, ETV6, EVI5, EVL, EXOC4, EXPH5, FAF1, FANCI, FCHO2, FDPS, FGD6, FHIT, FLNA, FXN, G3BP1, GAB2, GABBR1, GALNT15,
GANAB, GAPDH, GARRE1, GART, GDNF, GEN1, GFOD1, GLG1, GOLGA4, GOLGB1, GPATCH4, GRB2, GSK3B, GTF3C2, GYPE, H2AC6, H2AZ2, H4C8, HEATR1, HELZ, HERC2, HM13, HMGA1, HNRNPD, HNRNPU,
HOMER1, HOOK3, HSP90AB1, HSP90B1, HSPA5, HUWE1, IDE, IGF2BP1, INO80, IPO7, ITGB1, JMJD1C, KIF21A, KIF2A, KIF4A, KIF5B, KLHL20, KMT2A, KNL1, KPNA4, KPNA6, KRT8, KYAT1, LARP1B, LARP4B,
LATS1, LBR, LCORL, LDLR, LEPROT, LIMS1, LMBR1, LONP2, LRP6, LRP8, LRRC41, LRRC61, LTBP1, LUC7L, MAN1A1, MAN2A1, MAP3K20, MAP3K4, MARCHF3, MAST2, MCPH1, MDM2, MDM4, MED13L, MED15,
MFSD2B, MGA, MITF, MKI67, MORF4L2, MPHOSPH9, MRPS18B, MRS2, MSH2, MSMO1, MTFR1, MTG2, MTX2, MUSK, MYADM, MYB, MYCBP2, MYO1D, MYSM1, MZT2A, N4BP2, NAA25, NASP, NBAS, NCAM2,
NCOA3, NDC1, NFAT5, NFATC3, NFE2L2, NFIA, NIBAN1, NLK, NNT, NOL11, NOP58, NQO1, NR3C1, NR6A1, NSMAF, NUFIP2, NUMA1, NUP107, NUP155, NUP214, NVL, ODR4, OPA3, OSBPL3, OSBPL8,
P2RX1, PARD3B, PARN, PCCA, PCM1, PDIA3, PDIA5, PDZD8, PELI1, PGK1, PHF20, PHKB, PHYKPL, PIEZO1, PIGU, PIK3CB, PITPNM2, PKP4, PLCL1, PMM2, POFUT4, POLH, POTEF, PPA1, PPARGC1B,
PPHLN1, PPP2R2A, PPP2R5C, PPP2R5E, PPP3CC, PPP4R3B, PRELID2, PRKACB, PRKAR1B, PRMT3, PRPF40A, PRPF40B, PRR16, PRTFDC1, PSMA1, PSMA3, PSMB1, PSMD11, PSMD14, PTGER3, PTP4A2, PTPRA, R3HDM1, RAB10, RAB1A,
RAB28, RAB3GAP2, RAPGEF1, RBM26, RESF1, REV1, RFC3, RHBDD2, RHD, RHOA, RHOBTB3, RHOT1, RILPL1, RIPOR3, RNASE3, RNF115, RNF144A, RNF149, RNF168, RNF216, RNF24, RPL28, RPL37, RPL6, RPL7,
RPL7L1, RPLP2, RPS5, RPSA, RRAS2, RTN4, RUNX1, RUSC2, RYBP, SAMD4A, SCAMP2, SCAND3, SCFD1, SCLT1, SCMH1, SEC61A1, SELENOF, SEMA4B, SENP6, SERBP1, SERF2, SERGEF, SESN1, SET, SETD2,
SH3GL1, SIRT1, SLC16A1, SLC20A2, SLC25A13, SLC25A21, SLC27A5, SLC2A13, SLC2A3, SLC35D4, SLC37A3, SLC39A9, SLC3A2, SLC66A1, SLC7A1, SLF2, SLMAP, SMARCAD1, SMARCC1, SMC4, SMCHD1, SMYD3, SNX13, SON, SOS1,
SOS2, SQLE, SREBF2, SRP72, SRRM2, SRSF4, SSBP2, SSR1, SSR3, ST3GAL2, ST3GAL3, ST8SIA6, STAT5A, STAT5B, STK24, STK4, STRIP2, STXBP5, SUPT20H, SUPT3H, TAF1, TAF2, TAGLN2, TANK, TAOK1,
TASOR2, TBC1D9B, TBL1X, TBL1XR1, TFRC, THRB, TIAM2, TIMM44, TIPIN, TJP1, TLK1, TM9SF2, TMBIM6, TMEM161A, TMEM167A, TMEM181, TMEM267, TMOD3, TNFAIP8, TNPO1, TOP2A, TOR1AIP2, TPD52L1, TPR, TPX2,
TRAPPC10, TRIM14, TRIM24, TRUB2, TSC22D2, TSEN2, TSLIG1, TTC7B, TTLL10, TXNRD2, TYK2, UBAP2, UBE2B, UBE2E1, UBE2E3, UBE2G2, UBE2R2, UBE2Z, UBE3A, UBN2, UBP1, UBR2, UGGT1, UGGT2, UVRAG,
VIM, VKORC1L1, VPS13B, VRK2, VTI1A, WASF2, WDFY1, WWOX, XRCC4, XRN1, YTHDC2, YWHAB, YWHAE, ZBTB20, ZBTB38, ZCCHC10, ZDHHC14, ZDHHC5, ZFPM2, ZNF26, ZNF280D, ZNF3, ZNRF1, ZRANB3

Gene list: K562 UNC0631 1ΜM 24H
